Cbfb Deficiency mouse GSE18148 sample 584
Mus musculus, Enrichr library Gene Perturbations from GEO

Study: GSE18148
Set type: genes differentially expressed after knockdown, knockout, mutation or overexpression of the named gene
Resource: http://www.ncbi.nlm.nih.gov/geo/

Up-regulated or higher (333):
2010109K09Rik, 2310067P03Rik, 2700079J08Rik, 2810021J22Rik, 4732468M13Rik, 4930518J20Rik, 4933424M12Rik, 5530402H23Rik, 5730409N24Rik, 5830406C21Rik, 5830468F06Rik, 5830485P09Rik, 6030422H21Rik, 6720418B01Rik, 8030497I03Rik, 9130410C08Rik, 9130413E14Rik, A230048O21Rik, A530058O07Rik, AA407175, Abhd1, Acss2, Adam6b, Adcy6, Afg2b,
Agap2, Agpat4, Ahsp, AI506816, Alas2, Aldh1a1, Aldh1a7, Alox5ap, Ang, Anxa3, Hap1, Apoa5, Apobec2, Apol11b, Aqp1, Arhgap31, Arl5a, Art2a, B230117O15Rik, B230214O09Rik, Baiap2l1, Bambi-ps1, BC023969, BC046401, Bcl2l11,
Bex4, Bora, Btla, C130098B18Rik, C1qa, C1qc, C230085N15Rik, C3, C78893, C80060, C920009B18Rik, Ca1, Ca2, Cacna1s, Camp, Cav1, Cc2d2a, Ccdc160, Ccdc57, Ccl5, Ccn4, Ccnb1, Ccr3, Cd14, Cd177,
Cd200, Cd24a, Cd74, Cdk5rap1, Cdkn2c, Cela1, Cenph, Cenpv, Cep250, Cep290, Chd7, Chi3l1, Chil3, Cldn13, Cnga1, Cnn3, Coch, Col6a4, Cpm, Cradd, Cspg5, Csprs, Ctbp2, Cth, Ctla2b,
Cxcl3, D9Ertd292e, Dapl1, Depdc1a, Dkk3, Dmbt1, Dram1, Dsp, Dyrk3, E130002L11Rik, E2f8, E430014B02Rik, Ear12, Ecm1, Emilin1, Emilin2, Eomes, Epas1, Epb41l4a, Ermap, Esm1, Espn, Eva1c, Fam177a, Fam241a,
Fbxl12, Fbxo17, Ffar2, Fgl2, Fkbp5, Fnbp1l, Fndc10, Fpr1, Fpr2, G0s2, Gan, Gja1, Gm10762, Gm11346, Gm15708, GM19858, Gm5544, GM6453, Gm6756, Gm9798, Gmfg, Gpr183, Gsdme, Gtsf1l, Gypa,
Gzmb, Gzmk, H2-Ea, H2-Q2, H2-T24, H3c15, H60a, Hacd1, Hba-a2, Hbb-b1, Hbb-b2, Hck, Hemgn, Hes3, Hopx, Hp, Ifi202b, Ifi213, Ifi44, Ifi44l, Ifit1, Ifit1bl1, Ifit3, Ifitm3, Ifitm6,
Ighg, Igsf23, Igsf6, Iigp1, Il4, Irgm2, Itgb3, Itih5, Kcnf1, Kcnq1ot1, Kctd12, Kel, Khdc1a, Klf1, Klrd1, Klrg1, Kntc1, Krt76, Lcn2, Lgmn, Lilrb4a, Lmo2, LOC676708, Lockd, Lrrc24,
Ltb4r1, Ltf, Lyz1, Lyz2, Marchf8, Mettl23, Mgst1, Mir142, Mir1931, Mirt1, Mlkl, Mmp8, Mmp9, Mpeg1, Mpp7, Mpzl2, Mrgpra2a, Ms4a4c, Mustn1, Mx1, Mylip, Myo6, Ndrg1, Neb, Nedd4,
Ngp, Npb, Npc1, Ear2, Tec, Oas1a, Oas3, Oasl2, Olfm4, P2ry10b, P2ry14, Pabpc6, Pde2a, Pde3b, Pdlim4, Pdzrn4, Pink1, Pkdcc, Plac8, Plbd1, Plekhd1, Plekho1, Plk1, Ppbp, Ppfibp2,
Ppip5k1, Prdm1, Prl3d2, Prr5l, Psma8, Pygl, Rcn3, Rflnb, Rhag, Rhd, Rnase6, Rpgrip1, Rps15a-ps6, Rsad2, Rtp4, S100a8, S100a9, Sapcd1, Scarna13, Scgb1b27, Scn1b, Sema4a, Shf, Sipa1l2, Slc15a3,
Gda, Slc28a2, Slc2a9, Slc40a1, Slc4a1, Slc7a10, Slfn4, Snca, Xdh, Spaca1, Spata1, Spo11, Spta1, St3gal6, Susd1, Syce1, Tal1, Tbrg3, Tdrp, Tgm2, Thada, Thumpd1, Tjp1, Tmcc2, Tmem117,
Tnfsf8, Tph1, Trav12n-2, Trav6-3, Trem3, Treml4, Trgv3, Trgv4, Trib3, Trim10, Trim68, Tsen15, Tspan33, Tspoap1, Tubb2a, Tubb2a-ps2, Tubb2b, Tube1, Tyrobp, Ubd, Ube2l6, Usp18, Vwf, Wdr86, Wfdc2,
Wnt3, Xaf1, Xkrx, Xlr3b, Zc3h8, Zcwpw2, Zfp626, Zfp937

Down-regulated or lower (266):
Dsel, Rhod, Chka, E330018D03RIK, Arhgap20, Tmbim1, Gm11783, Spam1, Gm15848, Pdcd1lg2, D730005E14Rik, Gucy1b1, Cst7, Ly6e, Isoc2b, Igha, Scn4b, Gucy1a1, D930050J11, Rel, Trim30a, LOC100504837, Hspa1a, Nrp1, Tlcd5,
Pfn2, Gm19569, Gm9895, Apobec3, Apol9b, Gm13012, Nucb2, Pakap, Trim12a, Barx2, 4930557J02Rik, LOC552908, Pip5k1b, Nr3c2, Fggy, 2310047N11Rik, Pnma1, Bag3, Mex3b, Golm1, Abhd14a, Maged1, Ubash3b, Trim5, Slc9b2,
Tbc1d19, Cntn1, Reck, Apol7b, Hspa1b, Map6, Igflr1, Cd72, Trav9d-3, Rab32, Abtb3, Cd248, Ccl27al, Rpl39l, Clybl, Itgae, Arfgef3, AI464196, Rhob, Cnmd, Asgr2, LOC100505087, Chchd2l2, Ggh, Gsx1,
Zdhhc23, Zfp862-ps, Ammecr1, Ndrg4, St6galnac1, Arhgef3, Tmco6, Ly6k, Fam43a, 4933422A05Rik, Bmp2, Gprin3, Vip, St8sia4, Mfge8, Kif5c, Capn3, Lclat1, Rab6a, Ptprv, 5830443J22Rik, Cxcr4, Lpxn, Plagl1, Cripto,
Hsf2, Ccdc25, Pls3, Dnah7b, Trim17, Nr4a1, Mid1, Atf3, Ifrd1, Trim30d, Appl2, D3Wsu167e, Maff, Cyth4, H2-T11-ps, Aldoc, Sertad4b, D030002E05Rik, Mcpt2, Il18r1, Ift80, Igkv6-23, Calhm4, Nags, Ccdc122,
Cyp4f18, Egr1, Klf4, Rwdd3, Ccl27b, Tgfb3, Dnajb13, Klk1b16, Pctp, Clec2d, GM4515, 4732496C06Rik, Sqor, Scpep1, Tmem87a, Alg8, D4Ertd76e, Cap1, Scg5, Bcar3, Ctsw, 4930533B18Rik, BC018473, AA645497, Src,
LOC640746, Gdpd3, Tmem176b, Zc3h12c, Lgalsl, 9530053H05Rik, C2cd4b, A230106O10Rik, 4930456L15Rik, Crmp1, Arhgap5, Prdm5, Nrdc, Rilpl2, Mageh1, Tmod4, Ccr6, Nos3, Scnn1g, Potefam1, Dennd4a, Hyi, Afap1l1, Man1c1, Gm7367,
Psd2, 4933421I07Rik, Serpinc1, Gpc2, Aven, Lypd6b, 2900026A02Rik, 4930544L04Rik, Penk, 4933408J17Rik, Neu2, Ifng, Igf2r, Igfals, Smim48, Acsbg1, Thbs3, 4921531P14Rik, Hdac9, Junos, Rgcc, Ttc39a, 1700120K04Rik, Ephx1, Bnip3,
Gsta4, C030013C21Rik, Mela, Tmem218, 4930432N10Rik, Nrn1, Zfp982, Cd99l2, H19, Itpripl2, Apol8, Cd55, Nicn1, Agmat, Zc3h12d, Cst12, Tgif1, Npas4, Cxcl2, Trim3, Adamts6, Pigt, Tbc1d2, Dsg2, Xirp1,
Rec8, Slc36a3, Ndufb4, Pgpep1l, Sh3rf2, Coro2a, Rgs16, BB211804, Atp6v0e2, A130038J17Rik, Ehbp1, Nsg2, Hspb1, Adamts20, Dusp14, D330050G23Rik, Ccnb1ip1, Erdr1x, Plod2, Art2b, Trim34a, Armcx1, Fhl2, Cd81, Decr1,
9230104K21Rik, Gabarapl1, Cd83, Gpx7, St6galnac2, Raph1, Pla2g7, Tjp2, Spin2c, 4933421D24Rik, Cnksr3, Dusp4, C430003N24Rik, Aph1b, Dtd1, 5730453C05Rik
